# BRD-K13390322_AT-7519_LNCAP_24_h_10_um

Organism: Homo sapiens
Source: Harmonizome dataset LINCS L1000 CMAP Signatures of Differentially Expressed Genes for Small Molecules
Set type: small molecule perturbation
Association: gene-small molecule associations by differential expression of gene following small molecule perturbation
Measurement: gene expression by L1000 assay

Increased expression (160):
SERPINE2, SCNN1A, LAPTM4B, EZR, HLA-C, HP, ARL4C, AGL, AAMDC, 1060P11.3, APOE, DEFB1, KCNMA1, VAMP7, ECHDC2, GPNMB, WT1, MAN2B1, GDI1, TCL1A, GUSBP3, SLC39A8, CHI3L1, LGALS3, GSTP1,
LTA4H, SCGB1A1, FOLR1, ENPP2, MPP1, LDHB, AHCY, AP3S1, NQO2, STC1, TNFRSF21, XIST, IFI27, LOC100272216, CD74, SERPINA5, CCL4, PTN, RBP1, TPP1, CYP2J2, PLAT, LYN, PRSS21, HBE1,
VEGFA, LAPTM5, IGFBP7, CRABP2, AREG, RPL10, ISG15, TSPAN12, GPX3, PTGS1, IFI44L, SERPINF1, HLA-B, MMP9, DNAJC6, ENO2, C1QB, GPM6A, LAMP3, ICAM1, FGG, ZNF91, HSD11B1, HSD17B4, A2M,
KCNJ8, LGALS1, C5AR1, IFITM1, EGR1, IFI6, BSG, CDC42, LRRC17, CADM1, CKB, ALDH5A1, DST, PRKCQ, CYBRD1, SFTPB, PLVAP, THY1, SPARCL1, ALOX5AP, SH3BGRL, DDOST, LOC100505650, IGFBP2, HMGN5,
YTHDF1, ANKRD36B, METRN, TIMP3, TBC1D9B, DAB2, PCK1, APOBEC3G, ERBB4, TRA2A, FCER1G, AMFR, NR2F1, TARBP1, AKR1C2, MXRA7, MX1, NPIPB3, MEIS2, SERPING1, WSB1, OSBPL10, TYROBP, ALDH1A2, CPB1,
SFRP4, CLU, ATP2C1, FGFR3, RNASE1, BBOX1, EPAS1, PLBD1, AQP1, CYB5A, TRIB2, TPM4, NUCB1, CETN2, H1-2, HLA-G, SLC34A2, LDOC1, EPHX1, PGAM1, WFDC2, RAP2C, FAM149A, HLA-E, MAN1A1,
RGCC, COL18A1, SPON1, CTTN, SCGB1D2, SNX10, C1QA, MMP1, RGL1, EREG

Decreased expression (123):
- ADGRG6 (adhesion G protein-coupled receptor G6)
- ADRA2A (adrenoceptor alpha 2A)
- AHNAK (AHNAK nucleoprotein)
- AKAP1 (A-kinase anchoring protein 1)
- ARHGEF3 (Rho guanine nucleotide exchange factor 3)
- ARL6IP1 (ARL6 interacting reticulophagy regulator 1)
- ASCC3 (activating signal cointegrator 1 complex subunit 3)
- ATF5 (activating transcription factor 5)
- ATMIN (ATM interactor)
- ATP1B1 (ATPase Na+/K+ transporting subunit beta 1)
- ATP6V1B2 (ATPase H+ transporting V1 subunit B2)
- B3GNT1
- BAG3 (BAG cochaperone 3)
- C1orf116 (chromosome 1 open reading frame 116)
- CALM1 (calmodulin 1)
- CCNA2 (cyclin A2)
- CCNG2 (cyclin G2)
- CD164 (CD164 molecule)
- CDC123 (cell division cycle 123)
- CDC20 (cell division cycle 20)
- CDC25B (cell division cycle 25B)
- CDH1 (cadherin 1)
- CEBPA (CCAAT enhancer binding protein alpha)
- CHORDC1 (cysteine and histidine rich domain containing 1)
- CSGALNACT1 (chondroitin sulfate N-acetylgalactosaminyltransferase 1)
- CXCL14 (C-X-C motif chemokine ligand 14)
- CXCL5 (C-X-C motif chemokine ligand 5)
- DAG1 (dystroglycan 1)
- DDIT4 (DNA damage inducible transcript 4)
- DKK1 (dickkopf Wnt signaling pathway inhibitor 1)
- DLK1 (delta like non-canonical Notch ligand 1)
- DNAJA1 (DnaJ heat shock protein family (Hsp40) member A1)
- DNAJB1 (DnaJ heat shock protein family (Hsp40) member B1)
- DUOX2 (dual oxidase 2)
- DUSP7 (dual specificity phosphatase 7)
- FCGBP (Fc gamma binding protein)
- FOXO3 (forkhead box O3)
- G3BP2 (G3BP stress granule assembly factor 2)
- GCH1 (GTP cyclohydrolase 1)
- GLOD4 (glyoxalase domain containing 4)
- GPATCH8 (G-patch domain containing 8)
- GRB10 (growth factor receptor bound protein 10)
- HOXC6 (homeobox C6)
- HSD17B2 (hydroxysteroid 17-beta dehydrogenase 2)
- HSPA8 (heat shock protein family A (Hsp70) member 8)
- HSPH1 (heat shock protein family H (Hsp110) member 1)
- IARS2 (isoleucyl-tRNA synthetase 2, mitochondrial)
- IMP3 (IMP U3 small nucleolar ribonucleoprotein 3)
- INHBB (inhibin subunit beta B)
- KIF20A (kinesin family member 20A)
- KRT15 (keratin 15)
- KRT17 (keratin 17)
- KRT7 (keratin 7)
- LBR (lamin B receptor)
- MB (myoglobin)
- MED1 (mediator complex subunit 1)
- MOB4 (MOB family member 4, phocein)
- MPZL1 (myelin protein zero like 1)
- MYBPC1 (myosin binding protein C1)
- NET1 (neuroepithelial cell transforming 1)
- NFIB (nuclear factor I B)
- NGDN (neuroguidin)
- NKX3-1 (NK3 homeobox 1)
- NRN1 (neuritin 1)
- NUP62 (nucleoporin 62)
- NUP98 (nucleoporin 98 and 96 precursor)
- PCNA (proliferating cell nuclear antigen)
- PDZRN3 (PDZ domain containing ring finger 3)
- PEG3 (paternally expressed 3)
- PIK3R4 (phosphoinositide-3-kinase regulatory subunit 4)
- PIP (prolactin induced protein)
- PIP4K2B (phosphatidylinositol-5-phosphate 4-kinase type 2 beta)
- PLAC8 (placenta associated 8)
- PLCB4 (phospholipase C beta 4)
- PLK1 (polo like kinase 1)
- PNP (purine nucleoside phosphorylase)
- PPP3CA (protein phosphatase 3 catalytic subunit alpha)
- PRP4K (pre-mRNA processing factor kinase PRP4K)
- PSCA (prostate stem cell antigen)
- PSMD11 (proteasome 26S subunit, non-ATPase 11)
- RAB14 (RAB14, member RAS oncogene family)
- RAE1 (ribonucleic acid export 1)
- RANBP2 (RAN binding protein 2)
- RFK (riboflavin kinase)
- RIOX1 (ribosomal oxygenase 1)
- RNMT (RNA guanine-7 methyltransferase)
- RNPS1 (RNA binding protein with serine rich domain 1)
- RPL39L (ribosomal protein L39 like)
- SCAND1 (SCAN domain containing 1)
- SEC24B (SEC24 homolog B, COPII component)
- SEH1L (SEH1 like nucleoporin)
- SLC30A1 (solute carrier family 30 member 1)
- SLC7A1 (solute carrier family 7 member 1)
- SNAP25 (synaptosome associated protein 25)
- SOX4 (SRY-box transcription factor 4)
- STMN2 (stathmin 2)
- SYNCRIP (synaptotagmin binding cytoplasmic RNA interacting protein)
- TBP (TATA-box binding protein)
- TCN1 (transcobalamin 1)
- TFAM (transcription factor A, mitochondrial)
- TFAP2A (transcription factor AP-2 alpha)
- TFB2M (transcription factor B2, mitochondrial)
- TFF1 (trefoil factor 1)
- TIMM9 (translocase of inner mitochondrial membrane 9)
- TM4SF1 (transmembrane 4 L six family member 1)
- TMEM70 (transmembrane protein 70)
- TMEM97 (transmembrane protein 97)
- TMX4 (thioredoxin related transmembrane protein 4)
- TNFRSF10B (TNF receptor superfamily member 10b)
- TOB1 (transducer of ERBB2, 1)
- TOMM70 (translocase of outer mitochondrial membrane 70)
- TRIM29 (tripartite motif containing 29)
- TSPYL1 (TSPY like 1)
- TXLNA (taxilin alpha)
- UAP1 (UDP-N-acetylglucosamine pyrophosphorylase 1)
- UBE2C (ubiquitin conjugating enzyme E2 C)
- USP22 (ubiquitin specific peptidase 22)
- USP7 (ubiquitin specific peptidase 7)
- VGLL4 (vestigial like family member 4)
- WDR82 (WD repeat domain 82)
- WTAP (WT1 associated protein)
- XBP1 (X-box binding protein 1)
- ZNF217 (zinc finger protein 217)
